Organism: Mus musculus
Source: Enrichr library Gene Perturbations from GEO
Set type: genes differentially expressed after knockdown, knockout, mutation or overexpression of the named gene
Resource: http://www.ncbi.nlm.nih.gov/geo/

Up-regulated or higher (464):
Cpt1a, Tmed2, Glul, Gm8225, Rplp2, Lrrc58, Ssr3, Cox5a, Matr3, Eif2b2, Serinc3, Rpl5, Gstk1, Erdr1x, ADSS, Por, Fth1, Gng5, Slc3a2, Lamp1, GM20253, Rpl14-ps1, Oaz1, Etfa, Rpl7a,
Rpl37rt, Eif4b, Tceal9, Rplp0, Pdia3, Rps17, Rab2a, Cish, Aamp, Use1, Cox7a2, Cd81, Gsn, Itm2b, Sel1l, Fau, LOC100503721, Slc38a3, Cct2, Trim28, Pdha1, Gm10709, Gm2710, Ywhae, Rnh1,
Hnrnpa3, Tle6, Mat2a, Rpl36a, Rpl36al, Gstm1, Mif, Cblif, 1200016E24RIK, Pah, Atp5f1d, Rps3, Slc25a5, Lgals1, Cope, Gm10335, Glud1, Bex3, Asb11, Pabpc4, Rpl21, Gm5526, Snhg5, Gcsh, Ifrd1, 1200015M12Rik, Rpl34,
Atp6v0c, Eci2, Smarca1, Cox8a, Mbnl1, Rps29, Sptssa, Mt1, Plekhb1, Tagln2, Srsf5, Rpl13a, Cnbp, Tmsb4x, Eef1a1, Chmp4b, Golga7, Cept1, Gm3150, Ndufa12, Xbp1, Cd24a, Sdhd, Rps16-ps2, Gstm2,
Rpl9, Vsig2, Tcp1, Eif4a2, Gm6402, Rpl23, Sdf2, Mt2, Suclg1, Tecr, Fah, Anpep, Gc, Prpsap1, Edem2, Atp5pf, Fkbp5, Morf4l1, Hpgd, Rpl27a, B2m, Rap1gap, Swi5, Imp3, Rps9,
Hsp90ab1, Hmgb1, Eif4a1, Nrtn, Pabpc1, Rpl35a, Aldh1a1, Aldh1a7, Atp5mf, Anp32b, Rnd2, Cox7a2l, Rpl13, Uqcrc1, Ipo7, Ubap2, 3930401B19Rik, Atp5mc3, Tmbim6, Psme1, Itprid2, Malat1, Hnrnpu, Cox4i1, Uqcrh,
Cox6b1, Rpl3, H3f3b, Gorasp2, Clu, Ivns1abp, Atp5f1a, Eif3h, Rps25, LOC100503055, Rgs11, Pebp1, Tfg, Cox6a1, Paip2, Arl1, Rpl22l1, Gstm5, Rpl24, Hectd1, Rpl10, Canx, Hmgcs2, Iapp, Dap, Capns1,
Sdf2l1, Actg1, GM19420, Snx17, Sds, Rabac1, Rpl18, Hspd1, Rpl22, Fus, Piga, Ahcyl1, Rps10, Ndufa3, Tomm6, Ptdss1, Gatm, Cct6a, Txnip, Cyc1, Rps3a1, Tuba1b, Gm10268, Ogfod3, Atp6ap2,
Cldn7, Rps2, Sdha, Uqcrb, Ndrg2, Copa, Sesn1, Cuzd1, Rpl31-ps12, Tm9sf2, Cd164, Ddost, Tmbim4, Eif4h, Gm12508, Rps4x, Rps20, Slc35d1, Gm10221, Galk1, Trappc10, Ndufb11, Hibadh, Manf, Mdh2,
Hnrnpk, Rpl39, Hp1bp3, Esd, Rps23, Akr1a1, Tmem97, Hgfac, Man2a1, Slc7a8, Dnajb11, Klhl26, Rps18-ps6, Metap2, Gns, Lrrc59, Gm12191, Eef2, Retreg1, Gpi1, Ntn1, Mtx1, Rps28, Mcfd2, Cyb5a,
Slc25a3, Nucleolin, Rps27a, Rpl8, Hadhb, Rack1, Chp1, Cox6c, Vtn, Mdh1, Edem1, Dstn, Tle5, Stard10, Vps28, LOC630855, Ttr, H2-K1, Npm1, Eef1g, Rnase4, Ndufc2, Gapdh, Gsto1, Cdc50b,
Rpl35, Rpl11, Atp6v0e, Ppib, Srsf6, Rps15, Tma7, Gamt, Psenen, Rplp1, Actb, Rps6-ps4, Sh3bgrl3, Fkbp9, Rpsa, Gde1, Atp5f1b, Rpl6, Rpl36, Rpl37a, Calr, Hadh, Chchd2, Herpud1, Lbh,
Cystm1, Nat8, Rpl4, Plpp3, Eif3g, Selenot, Rnaset2a, Ghitm, Ndufa6, Cldn10, Plk2, Dad1, Gas5, Sec23b, Ocln, Arhgdig, Hspa8, Ggh, Creld2, Rps11, Luc7l2, Ins2, Dcn, Ins1, Jund,
Rpl38, Gucd1, Rps14, Vcp, Hsp90b1, Ndufs6, Etfb, Dbt, Rela, Ifi30, Nt5dc3, Gm10269, Pigf, Fetub, Laptm4a, Ppia, Acat1, Magt1, Morf4l2, Rpl17-ps10, Pcbp2, Ccni, Rpl7, Rps27rt, Rpl26,
Hspe1, Cltc, Ei24, Arhgdia, Rpl23a, Ahcy, Tmem131, Rps18, Moxd1, Rbbp7, Syvn1, Eif3f, Ubb-ps, Lpl, Stub1, Tcim, Rpl12, Ndufs2, Ccnl2, Oaz1-ps, Tceal8, Gm16409, Stt3b, Ndufs8, Arid1a,
BC094435, Ndufa1, Rpl27, Rpl15, Mrfap1, Slc41a1, Ptf1a, Morf4l1-ps1, Larp1, Uba52, Eif3k, Rpl28, Rpl19, Cs, Rps15a, Rps7, Tsc22d1, Rps26, Tmem50b, Timm23, H1f2, Eef1b2, Pcbd1, Gtpbp2, Mela,
Rpl17-ps9, Tmem230, Kif21a, Ptma, Rpl10a, Timm13, Eif3e, Vdac2, Klk1b9, Fh1, Paics, Nop10, Rpn2, Rpl14, C1qbp, Mid1ip1, Rps5, Gdi2, Wars1, Hspa5, Rp9, Vegfb, Gcg, Snx3, Psma3,
Oat, Naca, Gm13363, Spp1, Sec62, Rhbdf1, Tomm20, LOC100044627, Ldha, Ndufa13, Atp5pd, Chst2, Gnmt, Cckar, Ndufv3, Chchd2l2, Ctnnb1, Naxd, Pfn1, Sun2, Fhl1, Ero1a, Acadvl, Nono, Rps21,
Rad23b, Ndufa7, Atp5pb, Prdx1, Defa-rs10, Plin4, Hsp90aa1, Rps8, Nme2, Hpcal1, Gm16374

Down-regulated or lower (136):
- 1810009J06Rik (RIKEN cDNA 1810009J06 gene)
- Aass (aminoadipate-semialdehyde synthase)
- Ak3 (adenylate kinase 3)
- Aldh7a1 (aldehyde dehydrogenase family 7, member A1)
- Amy2a4 (amylase 2a4)
- Apip (APAF1 interacting protein)
- Arfgap3 (ARF GTPase activating protein 3)
- Armcx2 (armadillo repeat containing, X-linked 2)
- Asns (asparagine synthetase)
- Atp13a2 (ATPase type 13A2)
- Atp2c2 (ATPase, Ca++ transporting, type 2C, member 2)
- AY036118 (cDNA sequence AY036118)
- Bckdk (branched chain ketoacid dehydrogenase kinase)
- Bhlha15 (basic helix-loop-helix family, member a15)
- Cabp2 (calcium binding protein 2)
- Cpb1 (carboxypeptidase B1)
- Cel (carboxyl ester lipase)
- Cela1 (chymotrypsin-like elastase family, member 1)
- Cela2a (chymotrypsin-like elastase family, member 2A)
- Cela3b (chymotrypsin-like elastase family, member 3B)
- Chac1 (ChaC, cation transport regulator 1)
- Clps (colipase, pancreatic)
- Clptm1l (CLPTM1-like)
- Col7a1 (collagen, type VII, alpha 1)
- Copz2 (coatomer protein complex, subunit zeta 2)
- Cpa1 (carboxypeptidase A1, pancreatic)
- Cpa2 (carboxypeptidase A2, pancreatic)
- Crlf1 (cytokine receptor-like factor 1)
- Cst3 (cystatin C)
- Ctrb1 (chymotrypsinogen B1)
- Ctrc (chymotrypsin C)
- Ctrl (chymotrypsin-like)
- Ddr2 (discoidin domain receptor family, member 2)
- Defa-rs2 (defensin, alpha, related sequence 2)
- Dmbt1 (deleted in malignant brain tumors 1)
- Dusp26 (dual specificity phosphatase 26)
- Dynll1 (dynein light chain LC8-type 1)
- Egf (epidermal growth factor)
- Eif4ebp1 (eukaryotic translation initiation factor 4E binding protein 1)
- Elapor1 (endosome-lysosome associated apoptosis and autophagy regulator 1)
- Ell2 (elongation factor for RNA polymerase II 2)
- Fam174b (family with sequence similarity 174, member B)
- Fndc3a (fibronectin type III domain containing 3A)
- Fxyd3 (FXYD domain-containing ion transport regulator 3)
- Fxyd6 (FXYD domain-containing ion transport regulator 6)
- Gal (galanin and GMAP prepropeptide)
- Gjb1 (gap junction protein, beta 1)
- Gjb2 (gap junction protein, beta 2)
- Gltp (glycolipid transfer protein)
- Gm12481 (predicted gene 12481)
- Gm3579 (predicted gene 3579)
- Gm4076 (predicted gene 4076)
- Gm6756 (predicted gene 6756)
- Gm6788 (predicted gene 6788)
- Gp2 (glycoprotein 2 zymogen granule membrane)
- Gstp1 (glutathione S-transferase, pi 1)
- Hba-a2 (hemoglobin alpha, adult chain 2)
- Hbb-b1 (hemoglobin, beta adult major chain)
- Hid1 (HID1 domain containing)
- Ifitm3 (interferon induced transmembrane protein 3)
- Igkj1 (immunoglobulin kappa joining 1)
- Itih4 (inter alpha-trypsin inhibitor, heavy chain 4)
- Jchain (immunoglobulin joining chain)
- Jtb (jumping translocation breakpoint)
- Klk1 (kallikrein 1)
- Klk1b4 (kallikrein 1-related pepidase b4)
- Klk1b5 (kallikrein 1-related peptidase b5)
- Klk6 (kallikrein related-peptidase 6)
- Lce1i (late cornified envelope 1I)
- Lcmt1 (leucine carboxyl methyltransferase 1)
- Msrb1 (methionine sulfoxide reductase B1)
- Muc1 (mucin 1, transmembrane)
- Neat1 (nuclear paraspeckle assembly transcript 1 (non-protein coding))
- Nomo1 (nodal modulator 1)
- Nucb2 (nucleobindin 2)
- Nupr1 (nuclear protein transcription regulator 1)
- Odc1 (ornithine decarboxylase, structural 1)
- P4hb (prolyl 4-hydroxylase, beta polypeptide)
- Paip2b (poly(A) binding protein interacting protein 2B)
- Pck2 (phosphoenolpyruvate carboxykinase 2 (mitochondrial))
- Ggt1 (gamma-glutamyltransferase 1)
- Phgdh (3-phosphoglycerate dehydrogenase)
- Pla2g1b (phospholipase A2, group IB, pancreas)
- Pnlip (pancreatic lipase)
- Pnliprp1 (pancreatic lipase related protein 1)
- Pnliprp2 (pancreatic lipase-related protein 2)
- Prom1 (prominin 1)
- Prss1 (serine protease 1 (trypsin 1))
- Prss2 (serine protease 2)
- Prss3 (serine protease 3)
- Prss3b (serine protease 3B)
- Ptms (parathymosin)
- Pycr1 (pyrroline-5-carboxylate reductase 1)
- Pycr2 (pyrroline-5-carboxylate reductase family, member 2)
- Rab3d (RAB3D, member RAS oncogene family)
- Reg1 (regenerating islet-derived 1)
- Reg2 (regenerating islet-derived 2)
- Reg3a (regenerating islet-derived 3 alpha)
- Reg3b (regenerating islet-derived 3 beta)
- Reg3d (regenerating islet-derived 3 delta)
- Reg3g (regenerating islet-derived 3 gamma)
- Rexo2 (RNA exonuclease 2)
- Rhoq (ras homolog family member Q)
- Rnase1 (ribonuclease, RNase A family, 1 (pancreatic))
- Rps27l (ribosomal protein S27-like)
- S100a16 (S100 calcium binding protein A16)
- Sbf2 (SET binding factor 2)
- Sdcbp (syndecan binding protein)
- Sec11c (SEC11 homolog C, signal peptidase complex subunit)
- Sec61b (SEC61 translocon subunit beta)
- Selenof (selenoprotein F)
- Selenop (selenoprotein P)
- Serp1 (stress-associated endoplasmic reticulum protein 1)
- Serpina10 (serine (or cysteine) peptidase inhibitor, clade A (alpha-1 antiproteinase, antitrypsin), member 10)
- Serpini2 (serine (or cysteine) peptidase inhibitor, clade I, member 2)
- Slc38a5 (solute carrier family 38, member 5)
- Smim14 (small integral membrane protein 14)
- Smpdl3a (sphingomyelin phosphodiesterase, acid-like 3A)
- Spcs1 (signal peptidase complex subunit 1 homolog (S. cerevisiae))
- Spcs3 (signal peptidase complex subunit 3 homolog (S. cerevisiae))
- Srm (spermidine synthase)
- Srp68 (signal recognition particle 68)
- Sugp1 (SURP and G patch domain containing 1)
- Sycn (syncollin)
- Tcl1b3 (T cell leukemia/lymphoma 1B, 3)
- Tead2 (TEA domain family member 2)
- Tff2 (trefoil factor 2 (spasmolytic protein 1))
- Tmed6 (transmembrane p24 trafficking protein 6)
- Trabd (TraB domain containing)
- Tram1 (translocating chain-associating membrane protein 1)
- Try5 (trypsin 5)
- Tspan13 (tetraspanin 13)
- Uap1l1 (UDP-N-acetylglucosamine pyrophosphorylase 1 like 1)
- Vamp8 (vesicle-associated membrane protein 8)
- Yars1 (tyrosyl-tRNA synthetase 1)
- Zg16 (zymogen granule protein 16)

Gene list: Bhlha15 KO mouse GSE3644 sample 785
Study: GSE3644
